Organism: Mus musculus
Source: Enrichr library HDSigDB Mouse 2021
Set type: gene signatures collected for Huntington's disease research
Resource: https://www.hdinhd.org/

Genes (188):
Abhd14b, Abt1, Acbd6, Ahdc1, Aifm3, Akt1s1, Aldh16a1, Apoa5, Apoe, Atp6v0c, Aup1, B4galnt1, Bckdha, Blvrb, Bola1, Borcs6, C1qtnf4, C2cd4d, Camk2n2, Cbarp, Ccdc107, Ccdc22, Ccdc85b, Cdc50b, Cenpb,
Chchd10, Chchd7, Chmp4b, Chpf, Clasrp, Cldn3, Clptm1, Coq8b, Cox6a1, Cox8a, Cpn1, Crlf2, Csnk1g2, Cst3, Dazap1, Dctn2, Dctpp1, Dgat1, Dgcr6, Dpm3, Drap1, Dtd2, Dusp28, Egln2, Emc10,
Endog, Esrra, Eva1b, Exosc4, F12, Faah, Fam174a, Fbrsl1, Fbxl15, Fbxl6, Fbxw4, Fbxw9, Fdx2, Fuca1, Fxn, Galk1, Ggnbp1, Gins4, Gtpbp6, H2aj, H2az1, Hpn, Ier5l, Igfbp4, Il17rc,
Il3ra, Ino80b, Irf2bp1, Irf2bpl, Jund, Keap1, Klc4, Lsm2, Lsm4, Mbd6, Mcrip2, Med25, Metrn, Mettl26, Mif, Mospd3, Mri1, Mrpl52, Mrps26, Napa, Ndufa6, Ndufaf8, Ndufb2, Nfkbil1, Nme3,
Nop53, Npepl1, Nr2f6, Nscme3l, Ntmt1, Ogfod2, Ostf1, Pacsin3, Pcyt2, Pemt, Pex14, Pgls, Phb2, Pih1d1, Pik3r2, Pink1, Pir, Plk5, Poldip2, Ppp1r16a, Ppp1r35, Ppp1r37, Ppp4c, Prickle3, Psmg4,
Ptms, Pusl1, Rbfa, Reep6, Rex1bd, Rnaseh2c, Romo1, Rpl12, Rpl36, Rplp1rt, Rps10, Rps16, Rps2, Safb2, Scand1, Scarf2, Selenoh, Sf1, Sf3b5, Sgta, Sirt2, Slc16a11, Slc25a1, Slc25a10, Slc25a28,
Slc2a8, Slc7a6os, Snhg20, Snhg8, Snrpf, Spns1, Spr, Srsf9, Tex264, Thap7, Timm23, Tle2, Tmem11, Tmem134, Tmem191, Tmem238, Tmem42, Tmem82, Tor1a, Tor2a, Tpgs1, Tpst2, Tradd, Trim41, Trmt1,
Trnau1ap, Tsen34, Tspo, Ttc36, Tusc1, Txndc15, Tzmp1, Ubxn6, Uqcrq, Wbp2, Yipf3, Zfyve19, Znrd2

Gene list: Liver RNA M5 Module (Green) PMID26900923
Study: PMID:26900923
